Organism: Homo sapiens
Source: Harmonizome dataset LINCS L1000 CMAP Signatures of Differentially Expressed Genes for Small Molecules
Set type: small molecule perturbation
Association: gene-small molecule associations by differential expression of gene following small molecule perturbation
Measurement: gene expression by L1000 assay

Increased expression (91):
ELF3, CYP4B1, TSC22D3, DDIT4, CD36, CITED2, PPFIBP2, RRP8, DHRS3, HOXA7, TFPI, CAMK2N1, FZD7, ACSL3, NETO2, C7, ARHGAP29, HEY1, FABP4, IGFBP3, HOXB6, HOXA5, SKAP2, VCAN, CBLB,
RARRES1, NRIP1, MDK, CRABP1, HOXA4, LPL, NQO1, DCLK1, BHLHE41, SMAD3, ADH1B, HES1, SEPTIN6, SERPINB6, KYNU, GABRP, GRB7, IDH1, GSTP1, OAT, EFNA1, CDC42EP3, CHAC1, RGS2, SLC16A3,
DACH1, IGL, AQP3, CRABP2, RAP1GAP, DUSP4, ALDH1A3, LIMCH1, SOX9, KAZN, DNAJC12, PTX3, GDPD5, RNF167, PRKCD, FN1, CMAHP, TMEM100, ZFPM2, ITGB6, CEACAM5, CTSC, HOXB2, CXCL14, FOXO3,
HOXB7, 1060P11.3, CPB1, TCEA2, KRT19, BACE2, TCIM, KLHDC2, ATP1B1, KRT7, RND3, TM4SF1, CPD, LGALS3, LXN, SDC4

Decreased expression (27):
CTSZ, SDC2, KRT23, PSIP1, DPYSL2, EIF1AY, H2AZ2, MME, MATN2, AMFR, UGT2B17, PXDN, COL4A2, BNIP3, GNG11, ESR1, GREB1, GAB2, PNMA1, MAPT, NCAPD3, SLC1A1, PPP2R5E, CLCA1, S100A7,
SPON2, ENPP2

Gene list: BRD-K06854232_-666_MCF7_6.0_h_10.0_um
